# GSE127251 Ucp1-KO CDIET 30C Mm InterscapBAT

Organism: Homo sapiens
Source: Enrichr library Diabetes Perturbations GEO 2022
Set type: genes differentially expressed in disease samples or models against controls
Resource: https://appyters.maayanlab.cloud/#/Gene_Expression_T2D_Signatures

Up-regulated or higher (198):
C1RL, CIDEB, SBK1, LANCL3, SUOX, MOGAT2, ESRRG, SLC22A2, FBP2, ABCC8, TMEM171, CPN2, SLC29A1, LCTL, MTURN, CCL28, MBLAC2, SYT5, NRTN, CCR10, CHRNB3, ANKMY1, PNLDC1, REC8, PALB2,
LEKR1, MYO5B, TAS1R3, DLK1, PRSS8, PPP1R3G, SFXN5, YBX2, ZFP30, CFAP54, LGR6, CLIC3, RASSF6, LYNX1, OSBP2, MOS, RPS12, PLPPR4, PDILT, PTGDS, FN3K, PLET1, ANO9, SLC2A12, GUCY1A2,
FGF16, SYT3, KCNJ11, FAM163B, NEIL2, PCDHGA2, SPDEF, PM20D2, SIRT5, MAPT, GCAT, ARRDC5, TRIM67, PANK1, LRRC15, CHRNB4, FIBIN, FERMT1, CDH2, TMEM102, VAT1L, ACSM3, PFN4, TMEM178B, S1PR5,
SLC18A1, IGSF21, TPD52L1, LRRC52, COQ10A, CPS1, NT5C1A, ADAM28, HAPLN4, GP1BA, GABRA1, FGF11, CAPN11, CTF1, UCP3, KCNK4, TPTE, FABP3, DAND5, SPATA17, NUDT12, TMEM79, ST3GAL5, KCNK3, CNTFR,
MROH7, SLCO4A1, SLC16A8, RNF182, LRRC9, MYO5C, POPDC2, ARHGEF19, SYT14, ERBB4, TMEM74B, NECAB1, FHIT, HPCAL4, NPFFR1, SLC25A35, HOXC5, MED12L, CEND1, ME3, STPG1, CCDC138, PHF19, TMEM184A, ACOT11,
SVIP, PM20D1, FAM228B, TTC22, PCDH11X, FER1L6, DOK6, NAP1L5, UCP1, CHAC2, PLD6, LURAP1, DNAJC28, CHRNA2, LILRA5, GLT1D1, CSDC2, PDE4A, ALDOC, GRAMD1C, KCND2, RAB6B, ZDHHC2, GAS2, FRAS1,
CLDN1, SEC14L4, KCP, XK, IL17RE, POLN, ROM1, GABRB2, KLHDC7A, IMPA2, RIPK4, GALR1, GSTO2, HLF, NIM1K, NAT1, SGK2, TMEM25, PPP1R3B, MMD2, TTLL8, PGBD1, RNF150, RRAGB, PCLO,
HOOK1, SLC25A48, WDTC1, TMEM94, CHDH, GIPC3, FHDC1, SFTPB, GPD2, GDF5, PROSER2, HSCB, ESRP2, KCNN1, TACR2, ASPG, E2F2, ACSL5, LIX1, SLC29A4, ACOT1, APOA1, FGF14

Study: GSE127251
